# Monocyte-Like Precursors Granulocytes Pmn-Mdsc GSE131552 1

Organism: Homo sapiens
Source: Enrichr library RNAseq Automatic GEO Signatures Human
Set type: genes differentially expressed between conditions of a GEO RNA-seq study

Up-regulated or higher (250):
A2ML1, ABHD15, AC002543.2, AC012358.4, ACVRL1, ADGRE2, AGBL1, AIF1, AKAP7, AKAP8, ARAP2, ARF6, ARL4C, ARPIN, ATP1B1, AUTS2, B3GNT5, BCL7B, BEX4, C11orf24, C1QA, C5orf58, C9orf78, CABP4, CALHM6,
CAMK1, CAMK2D, CCDC122, CD74, CDC25B, CDCP1, CDH23, CDKN1A, CDKN1C, CERKL, CIITA, CLEC10A, CLEC2B, COXFA4L3, CSRNP1, CTB-50L17.10, CTSL, CYB561, CYP51A1, DDX21, DDX51, DNAJC25, DNM1P46, DNPEP, EEF1B2,
EGR2, EGR3, EIF3C, EIF3CL, ENHO, EPB41L2, EPB41L4A, EPS8, EPSTI1, EXOSC6, FAHD1, FAM153CP, FAM186A, FAM20C, FBLN5, FBXO25, FCGR2C, FCGR3A, FDXR, FHDC1, FNIP2, FUS, GATD3, GBP4, GBP5,
GDA, GFRA2, GHDC, GNL1, GOLGA6L10, GOLGA8H, HBEGF, HEXD, HIC2, HLA-DMA, HLA-DMB, HLA-DPA1, HLA-DPB1, HLA-DQB1, HLA-DRA, HLA-DRB1, HMGA1, HNRNPL, IBA57, ID2, IFI30, IFIT1, IFITM3, IL13RA1, INSIG1,
IRF8, ITGA4, ITGAL, KANSL2, KCNMB1, KCTD1, KCTD21, KLF11, LENG1, LIPA, MADD, MAFB, MAP3K6, MED10, METTL1, MGLL, MIDEAS, MLPH, MSRA, MTSS1, MXD3, NAA40, NAB2, NENF, NEURL1,
NFIX, NFKB2, NIBAN3, NOL7, NPC2, NR1H3, NRARP, NSMF, ODC1, OLFM1, PAPSS2, PCCA, PDIA3, PDLIM5, PEA15, PEBP1, PET117, PFAS, PFKFB2, PHEX, PID1, PIP5K1A, PKIB, PLEKHG2, PLEKHO1,
PMVK, POFUT1, PPCDC, PRMT2IP, PRPF19, PRPS2, PRR11, PRR29, PSME1, PSME2, PTBP1, PTGES3P1, PTMA, PTP4A3, QRSL1, QTRT2, RAB11FIP4, RASGEF1B, RBM19, RCC2, RCN1, RFX5, RGL1, RHOC, RIMKLB,
RNF213, RP11-15J10.8, RP11-18B3.2, RP11-345J4.3, RP11-36C20.1, RP11-402K9.1, RP11-603B24.1, RP11-632K20.2, RP11-648O15.1, RP11-804M7.1, RPL12, RPL7AP66, RUNX3, SASH1, SEPTIN9, SERPING1, SERTAD1, SERTAD3, SERTAD4BP, SETBP1, SFMBT2, SH3RF1, SIK1, SKIC8, SLC1A4,
SLC25A33, SLC25A6, SLC30A3, SLC5A10, SLFN12L, SLIRP, SMPD1, SNRPA1, SNRPC, SNU13, SPRY2, SRC, SRGAP2, ST3GAL5, STAT1, STS, TASOR2, TCEAL4, TENT5A, TLDC2, TMEM126A, TMEM268, TNFRSF14, TRAF4, TRIO,
TSEN2, TSPOAP1, TSPYL2, TTC8, TTC9, TTYH2, TUBA1B, TUBB6, TVP23CP1, TXNDC5, TXNIP, UBE2L6, UNK, UQCC5, URGCP, VAMP3, WARS1, WDR17, XKR4, YRDC, ZNF503, ZNF548, ZNF703, ZNF92, ZRANB3

Down-regulated or lower (250):
ABCA5, AC007906.1, ACSS3, ADAM10, ADD3, ADSS2, AF165138.7, ANKRD13C, ANKRD50, ANTXR2, ANXA1, AP3M1, AQP9, ARHGAP26, ARHGEF40, ARL11, ARPC1B, B4GALNT1, BAG4, BAIAP2, BBC3, BCL2A1, BLZF1, BST1, CAST,
CBLN2, CCPG1, CD36, CD55, CDC42EP3, CDC42SE1, CDH26, CHRM5, CHURC1, CITED2, CLEC12A, CLEC1B, CNEP1R1, COQ10A, CREB5, CREBZF, CSTF2T, CXCL8, CXCR5, CYP1B1, DCAF12, DCBLD2, DHRS7, DLEU7, DNASE1L3,
DYNLL1, EIF4E3, EIF4G3, EMB, EPM2AIP1, EPS15, ERI2, ERLIN1, F11R, F5, F8A3, FAM13A, FAM157A, FAM217B, FAR1, FBXO34, FBXO9, FGFR1OP2, FHL1, FLI1, FNDC3B, FOS, FPR2, FRAT2, FRG1EP,
FSAF1, GADD45A, GAPT, GCA, GCC2, GIMAP1, GKAP1, GLIPR1, GLRX, GNG2, GPATCH11, GPR160, GPR27, GRN, GYPC, H2AC6, HCG27, HK2, HLF, IDH1, IER3, INTS6, JUN, KCNAB2, KCNE1,
KCNE3, KCNE4, KIAA0753, KIF13A, KLHL24, KYNU, LAMP2, LINC00674, LMO7, LYZ, MAPK1, MAPK14, MARCHF1, MARCHF7, MBD4, MCTP2, MED29, MEGF9, METTL9, MID1IP1, MIER2, MORC4, MPP7, MROH7-TTC4, MRPS22,
MS4A6A, MSL1, MTARC1, MTHFS, MTMR3, MTND5P32, NAIP, NBPF20, NCEH1, NDRG2, NDUFA7, NFE2, NFIA, NFKBIA, NLRP12, NOD2, NRBF2, NRM, NSUN3, NUMB, NUP50, ORC6, OSTM1, PAM, PARP8,
PGD, PGPEP1, PHF21A, PHTF1, PIP4P2, PLBD1, PLD1, PNPLA2, PNRC1, POLD3, PPM1L, PPP1R3D, PRKAR1A, PROK2, PROX2, PTGS2, PTPN22, PXK, PYGL, QPCT, RAB11FIP1, RAB27A, RAB2A, RAB8B, RAC2,
RANBP10, RARA, RCHY1, RFX2, RITA1, RNASE2, RNASE4, RNASE6, RNF24, RP11-114F3.2, RP11-308D16.2, RP11-383F6.1, RPGR, RPH3A, RPRD2, RTN3, RUBCNL, S100A12, S100Z, SCPEP1, SDCBP, SEC23IP, SELL, SERPINB1, SLC36A4,
SLC40A1, SLC49A4, SLC9A4, SLC9A7P1, SMIM3, SOCS3, SOD2, SOX12, STAM, STEAP4, STEEP1, STX3, STX7, SULF2, SULT1A1, TACC3, TAF5, TCP11L2, TET2, TGFBI, TGFBR1, THAP1, TMEM165, TMEM167A, TMEM53,
TMEM71, TNFAIP3, TNFAIP6, TNFRSF1A, TOP1, TRAF3IP3, TRIOBP, TRMT1L, TSHZ3, TSPAN2, TVP23B, UBXN2B, VCAN, VIM, WASHC2A, WDR83, WLS, ZC3H12A, ZMAT3, ZMYM5, ZNF20, ZNF280D, ZNF770, ZNF804A, ZSWIM4

Study: GSE131552
